Set: LJP009 HA1E 24H-QL-XI-92-1.11
Species: Homo sapiens
Database: Enrichr library LINCS L1000 Chem Pert
Set type: genes differentially expressed after treatment with a drug or compound
Resource: https://clue.io/

Up-regulated or higher (21):
- WWP1 (WW domain containing E3 ubiquitin protein ligase 1)
- ANK3 (ankyrin 3)
- SOX9 (SRY-box transcription factor 9)
- SATB2 (SATB homeobox 2)
- IQGAP1 (IQ motif containing GTPase activating protein 1)
- ACAA1 (acetyl-CoA acyltransferase 1)
- DAXX (death domain associated protein)
- HMGA2 (high mobility group AT-hook 2)
- SLC20A1 (solute carrier family 20 member 1)
- SLCO4A1 (solute carrier organic anion transporter family member 4A1)
- TGFBR2 (transforming growth factor beta receptor 2)
- CCND1 (cyclin D1)
- GLRX (glutaredoxin)
- MAP7 (microtubule associated protein 7)
- WWTR1 (WW domain containing transcription regulator 1)
- PHLDA1 (pleckstrin homology like domain family A member 1)
- VPS28 (VPS28 subunit of ESCRT-I)
- FABP4 (fatty acid binding protein 4)
- LEFTY1 (left-right determination factor 1)
- CXCL9 (C-X-C motif chemokine ligand 9)
- DUSP6 (dual specificity phosphatase 6)

Down-regulated or lower (29):
CD93, CFI, CPM, CSNK1A1, CSRP2, CYP1B1, DAPK1, F3, FBN2, HHEX, HMGCS1, IGFBP2, IGFBP3, IGFBP5, IGL, IL1RN, JUND, KRT17, LAPTM4B, LYN, MGP, NCAM1, PROM1, PTN, SERPINB2,
SERPINE1, TCIM, TMSB15A, XIST
